PIK3CA_mutant_27_GDS4053
Homo sapiens, Enrichr library Kinase Perturbations from GEO

Study: GDS4053
Set type: genes differentially expressed after knockdown, knockout, mutation or overexpression of the named gene
Resource: http://www.ncbi.nlm.nih.gov/geo/

Up-regulated or higher (300):
LOC728445, PCA3, PRELID2, EYA3, PALM2AKAP2, LOC100131508, KLF12, CASS4, POU1F1, PNPLA1, ACTL9, CELA3B, LOC283745, DMP1, ANKFN1, LOC101927843, LRRC38, POU2F1, TSPYL6, LOC339685, ABLIM2, KIZ-AS1, RS1, LOC101928551, KCNA2,
ST18, SLIT2-IT1, GABRQ, CABCOCO1, CFAP65, LOC101927587, PCDHAC1, ESYT3, SLC8A1-AS1, LCE2B, LOC101928618, EIF3M, TENT5D, LEFTY2, LINC02860, REG1A, CCDC158, NKAIN3, BRD4, TRIM31, TEX41, HMGA2, LINC00424, SDR9C7, SPEM2,
IFNA10, LYLDT1, TAS2R9, CDH9, NXPH2, CLDN10-AS1, LINC00619, TAS2R41, CLEC12B, ARHGEF7-AS2, ERN2, LOC100287704, PLB1, CREG2, UGT3A1, EHMT1, ARID5B, KRT6A, CDH26, TMEM207, LOC100287387, OTOF, PLCZ1, RTCB, GC,
LOC401324, NADK2-AS1, ASIC3, PDE11A, SLITRK3, FRMPD3, HAL, CPO, GABRA5, LOC100507201, FCRL1, NPHP3-AS1, APOC3, LOC574538, TYR, LOC149351, LINC00645, TRPV3, SLC24A4, LOC101926975, CABS1, ATP1B4, PSKH2, LOC100506354, TCF21,
PTTG1IP, QRICH1, TPTE2P1, LIFR-AS1, KRT19P2, RAD51B, ZSCAN4, LOC101927709, LINC00102, OR7E19P, DPPA4, TNS4, DKFZP451A211, SNTG2, MRAP2, LOC101928988, LINC01020, ARPP21, B3GALT1, LOC285692, FAM186A, NLRP8, PPARGC1A, CMTM5, LINC00629,
STH, ULBP3, CDHR1, PROSER2-AS1, TRAPPC3L, LINC00276, MYT1L, LOC100505718, LOC101928651, HCG9, LOC286238, COMMD9, MCF2L2, P2RY1, PTH, LRRTM4, LINC00529, CCDC171, RHAG, CTXN3, FAM169BP, KCNIP4, ZNF473CR, LOC100379224, FABP1,
LINC00964, DEFB114, APOBEC1, ZNF99, LINC00301, LOC101928388, NR1H4, C7orf33, LOC100507384, APLF, ERVMER61-1, DEFB127, LOC101929645, CDH20, PARD3B, LOC101927237, SPATA22, HMGN3-AS1, LOC285191, LOC286087, KCNJ1, DACT3-AS1, PGLYRP1, MAGEA4, ABCB4,
LOC101928940, MAP10, LOC728084, LOC401098, LOC100505658, TDH, PRICKLE2-AS3, ZC3H13, ZNF674, FLJ36848, CT83, SILC1, PKP1, MED4, LARGE-AS1, ADAM7, TRPM8, MUSK, LMO7DN, HISLA, FLG2, LOC339862, LOC339568, RIOX1, HADHAP1,
MYH7, ZFY, AHI1-DT, CPA1, CYP4A22, MGC27382, PPP1R3A, LINC00693, MCF2, VIP, ZDHHC14, VTI1A, FLJ32790, LOC285500, CXCL5, DEFB126, IL22RA2, TMEM74, SPATA3, SERTM1, LOC100294362, LOC648691, CADM2-AS1, LOC100130331, LINC02249,
TRPC5, LRRC37A5P, PTGS2, MNT, LCTL, PAX1, LOC401585, LOC158863, LINC02877, OR5H1, ELOA3P, FRMPD1, TPT1, CCDC141, STXBP5L, GP1BA, LOC654841, LOC283475, TRIM42, LOC221946, INHBA-AS1, PROX1, LINC01097, LINC01487, FAM216B,
COL19A1, CTBP1-AS, PGAP4, LOC101926892, PBRM1, DES, NT5DC4, TRMO, VPS26A, POU4F3, RFX4, LOC100288656, PF4V1, LINC01012, HAVCR1, XCR1, ACE2, LINC00491, LOC253805, LOC440346, DEUP1, LOC101927884, OR2C3, PAQR9, TEX26-AS1,
LINC00358, HOXD13, PCDH15, REXO6P, FAM120A, NOS1, BCL2L10, ZC3H11D, LOC729083, NAIF1, LINC02912, COL25A1, RAG2, OPN1SW, FOXR2, OR1G1, TMEM26-AS1, LOC101927865, LOC285389, CRMA, CDH12, NEUROG2, LINC00382, LOC100422212, SPATA31C2

Down-regulated or lower (300):
ABCB11, ABCC9, ADAMTS20, ADCY10, ADGRF1, ADH4, ADRA1A, AGBL1, AHSG, AICDA, ANGPTL6, APCDD1L-DT, ARG1, ARHGAP26-AS1, ARHGAP27, ASTN1, B3GALT2, BCL2L14, BMPER, BPESC1, BTN2A3P, C1orf167, CA10, CABP1, CACNG5,
CAPN10, CAPZA3, CBLN4, CCDC33, CD300LD-AS1, CDH17, CDH6, CEACAM8, CFAP100, CFAP100-DT, CGAS, CHCT1, CHRM5, CLDN15, CNGA1, CNTN6, COL9A1, CPXCR1, CR1L, CRP, CRX, CRYBA4, CRYBB2P1, CRYBG2, CTCFL,
CYP1A2, CYP2F1, DAOA-AS1, DGCR2, DLX6, DNAH17, DUSP5P1, DYNLT2, EIF4G2, ELL, ENAM, EP400, EP400P1, ESR2, ESRG, EXOG, F11, FAM135B, FAM170B-AS1, FAM9A, FCER2, FETUB, FHIP2B, FLG, FLJ37786,
FMN1, FOXG1, FOXL1, FPR2, FSCN3, GABBR2, GADL1, GARIN1B, GHRLOS, GHSR, GIGYF1, GKN1, GNB1L, GPLD1, GPR156, GPR22, GRIK2, GRK7, GRM8, H4C1, HAND2-AS1, HAP1, HCN2, HEXA, HIRA,
HOXB-AS4, HOXD3, HTR2A, HTR3B, ID2-AS1, IFNL2, IL12B, IL21, IL22, IL37, IQCJ-SCHIP1-AS1, ITPRID1, KANSL3, KCNK10, KCNV1, KIAA1656, KIR3DX1, KLHL40, KRT4, KRTAP5-AS1, KRTAP9-3, LAMB4, LCAT, LDLRAD4-AS1, LINC00163,
LINC00305, LINC00459, LINC00536, LINC00550, LINC00564, LINC00572, LINC00624, LINC00692, LINC00841, LINC01089, LINC01191, LINC01352, LINC01361, LINC01442, LINC01465, LINC01494, LINC01520, LINC01555, LINC02693, LINC02909, LINC02915, LMOD3, LOC100129069, LOC100129175, LOC100129476,
LOC100130051, LOC100130741, LOC100131763, LOC100133131, LOC100240735, LOC100286922, LOC100505609, LOC100505776, LOC100506258, LOC100506379, LOC100507506, LOC101926944, LOC101927131, LOC101927604, LOC101927735, LOC101927814, LOC101928140, LOC101928167, LOC101928205, LOC101928283, LOC101928307, LOC101928751, LOC101928809, LOC101928847, LOC101928861,
LOC101929153, LOC101929154, LOC101929378, LOC101929473, LOC150005, LOC151484, LOC221814, LOC283454, LOC283485, LOC284950, LOC339166, LOC340184, LOC399900, LOC439951, LOC441025, LOC441454, LOC493754, LOC645188, LOC728099, LOC728175, LOC728743, LOC728805, LRAT, LRP5L, LRRC19,
LRRC2, LYZL4, MAB21L3, MACROD2-AS1, MAGEB2, MBD3L1, MEIOC, MOV10L1, MS4A6E, MSANTD1, MT-CO2, MTMR7, MUC13, MYH16, MYLK3, MYLK4, MYO15A, NAALADL2-AS3, NEXN-AS1, NFIA-AS2, NLRP7, NOVA2, NPFF, NPY2R, NR2E3,
NRG1-IT1, NXPE4, OK/SW-CL.36, OLAH, OR2L13, OR4C1P, OR52K3P, OR7E24, OR8B2, PABIR3, PAPOLB, PATE1, PAX8, PCDHB17P, PCDHGA9, PCGEM1, PCNX4, PNLIPRP3, POFUT2, POU3F3, PRO1483, PRO2958, PROZ, PTCH2, RAG1,
RGS12, RYR3, SCARF1, SCEL, SCN9A, SEMA3D, SEMG2, SERPINB13, SERPINB3, SLC13A1, SLC15A1, SLC22A16, SLC25A31, SLC25A34, SLC25A42, SLC30A6, SLC35G3, SLC39A12, SLCO1B1, SLCO5A1, SMNP, SPATA31E1, SPATA9, SPTA1, SRD5A2,
SSX3, TAF10, TAFA4, TAS2R19, TBATA, TCP11L2, TECRL, TEX36-AS1, TFDP3, TIGD4, TMCO5A, TNK2, TNXB, TRAJ17, TREH, TREML3P, TSPAN16, TSTD2, TTC28-AS1, TTC7A, TYW5, VPS33B, VSTM1, ZNF425, ZSCAN23
